Gene list: Sensitizes Damaging Double-Strand Break GSE84610 1
Species: Homo sapiens
Database: Enrichr library RNAseq Automatic GEO Signatures Human
Study: GSE84610
Set type: genes differentially expressed between conditions of a GEO RNA-seq study

Up-regulated or higher (250):
ACTL6B, ADGRB1, ADGRG1, ADGRL2, AGPAT5, AKR1C1, AKR1C2, AMIGO2, AMOTL1, AMPD3, AOC1, APH1A, APLP2, ARHGEF10L, ARRDC3, ATF5, ATRAID, AZGP1, B4GALNT3, BCAM, BORCS7, BTG1, C18orf32, CAMK2N1, CCDC57,
CCN3, CDH10, CDH17, CDH7, CEACAM6, CHGA, CHLSN, CHMP1B, CIRBP, CNBD1, COA3, COL6A1, COLEC12, COMMD10, COPS7A, COQ5, CPAMD8, CPE, CPLX2, CREG1, CRYM, CSKMT, CTSD, CTSF, CYB5R1,
CYP1A1, DACH1, DDX60, DEGS1, DEGS2, DEPTOR, DGCR2, DHRS3, DNAH14, DNAJC8, DPM3, DPP7, DPY19L2, DPYSL4, DSEL, DTX4, EBF2, EDF1, EEF1A2, EFNB2, EGFL7, EGFR, EGR1, EGR3, EIF4A1,
EIF4A2, ELF3, ERGIC3, ERLIN2, ERRFI1, EXOSC4, F2RL1, FAM110B, FAM111A, FN1, FOLH1, FOLH1B, FSTL4, FXYD3, GABRA1, GADD45G, GET3, GMPR, GNPTG, GPER1, GPM6A, GPRC5C, GPS1, GRIA4, GRM8,
GUK1, HLA-C, HLA-DMB, HMGCL, HOXB13, HS3ST4, ID4, IER5, IFT20, IMPACT, ITGAV, ITM2B, KCNH6, KIFC2, KLF13, LHFPL4, LPXN, LRATD1, LRP12, LRRN1, MAGEA12, MAGEA4, MAGED2, MAN1A1, MBD1,
MED31, MICA, MIMS2, MRPL54, MTMR11, MTSS1, MYL6, NAPRT, NCMAP, NDUFA13, NDUFB7, NEU1, NEXMIF, NFU1, NKX2-5, NRBP2, NRIP1, NSMCE2, NUDT16L1, OBSL1, OS9, PCYOX1, PDP1, PEX19, PEX2,
PEX6, PFDN4, PFDN5, PFKFB2, PHB2, PLCG2, PLEKHG5, PLK2, PLPP1, PLPP5, PNMA8A, POLR2K, POMGNT1, PPCS, PPEF2, PPP1R1B, PROM2, PTCH2, PTN, RAMP1, RBIS, RBM4, RCAN3, REG4, RHOBTB1,
RIMBP3C, RIOK3, RNY4P13, RP11-206L10.8, RPL35, RPL8, RPL9, RPL9P8, RPS10, RPS27, RWDD2A, RXYLT1, SACK1A, SDC2, SELENOH, SELENOW, SESN3, SH3RF1, SLC25A16, SLC45A3, SMPD1, SORD, SORD2P, SOWAHA, SPAG16,
SPRY2, SSR4, ST6GAL1, ST7, STARD3, STAT2, STAT3, STEAP1, STMN3, SUMF2, SYT4, TAF1D, TAF7, TM2D2, TMEFF2, TMEM107, TMEM121, TMEM141, TMEM200B, TMEM256, TMEM265, TMT1B, TRIB1, TRMT112, TSPYL1,
TSTD1, TTI2, TUBA4A, TWSG1, UBL5, UQCR11, UROD, USH1C, VIL1, VPS11, VPS25, VPS28, VPS37D, VWA1, WBP1, WDR74, ZFTRAF1, ZG16B, ZIC5, ZNF124, ZNF217, ZNF354B, ZNF876P, ZNF91, ZSCAN18

Down-regulated or lower (250):
ABLIM1, ACADL, ACVR2B, ADAM22, ADIRF, AFF1, AGO3, AK4, ALB, ALDH3A2, APAF1, APLN, APOLD1, ARFGEF3, ARHGAP6, ARID5B, ARMCX3, ASAH1, ATP13A3, AVPR1A, BNIP2, BRWD3, CA12, CACNB3, CALHM2,
CAMK2D, CAMK4, CAPS2, CAST, CCDC14, CCDC25, CD109, CD44, CDCA2, CDK6, CDYL2, CENPF, CEP126, CEP152, CEP97, CHD1, CHML, CHPT1, CHRNA2, CIP2A, CLMN, CNOT1, CNOT6, CNOT7, CNTN1,
CNTRL, COL4A5, COL8A1, CPD, CRACD, CRIP2, CRYBG1, CTSC, DCP1A, DDHD1, DGKH, DHRS2, DIAPH2, DNAH2, DOCK5, DUSP16, EEIG2, EFHC1, EHF, EIF2AK2, ELL2, ELOVL6, EPHA3, EZH2, FAM111B,
FAR2, FDFT1, FERMT1, FKBP14, FRK, FSIP2, FTO, FZD3, GALNT7, GHR, GJA1, GLUL, GNG12, GPC6, GPR22, GPX8, GTSE1, H2BC26, H3C11, H4C2, HECTD2, HLA-DQB1, HMGB2, IFT57, IGFBP3,
INPP5J, INTS6, INTU, IREB2, ITGB8, KANSL1L, KCNMA1, KHDRBS2, KIAA1328, KIF13B, KLF7, KLF9, LDHB, LGALS1, LIMCH1, LPP, LRRC8A, MAP2, MBNL2, MGST1, MRTFB, MT-ATP6, MT-ND4, MT-ND4L, MT-ND5,
MTATP6P1, MYCBP2, MYORG, NAV1, NEDD1, NES, NFIA, NFIB, NHSL1, NMB, NOPCHAP1, NUP160, OGFRL1, OSBPL8, PAPSS1, PAXBP1, PCDH11X, PCDH18, PCM1, PDE5A, PERP, PEX5L, PGAM2, PHTF2, PLA2G3,
PLCB1, PM20D2, POGLUT3, POLQ, POLR1F, POLR2A, POU2F1, PRKD3, PRKG1, PRSS23, PRTG, PRUNE2, PSD3, PSME4, PTPDC1, PTPN13, PTPRB, PURB, QSER1, RAPGEF5, RAPH1, RASEF, RC3H2, REV3L, RFX3,
RHOU, RIF1, RMI1, RNF185, RPS6KA3, RPS6KA5, RTKN2, RUFY3, SCIN, SERTAD2, SGCZ, SGMS2, SKP2, SLC10A7, SLC16A7, SLC19A2, SLC39A14, SLC43A3, SLC47A1, SLC7A2, SLC7A5, SLC7A8, SLFN11, SMAD9, SMARCA1,
SMARCC1, SMG1, SMPD3, SNRNP48, SOX5, SOX9, SPINK1, SPTLC2, SSX2B, STAG1, STAT6, SYCP3, SYNE1, SYNE2, TAGLN2, TBC1D1, TBC1D30, TC2N, TCEAL9, TCF4, TEAD1, TEAD2, TEX15, TFPI, TFRC,
TMBIM1, TMEM144, TMSB10, TNC, TNFRSF10D, TNKS, TRAK2, TRGC1, TSC22D3, TTC39B, TXLNGY, UBE2K, UGT8, USP54, VASH2, VCAN, VIM, VPS37A, WDR72, XPO7, YAP1, YBX3, ZBTB10, ZBTB20, ZNF512
